Organism: Homo sapiens
Source: Enrichr library Old CMAP
Set type: genes differentially expressed after treatment with a drug or compound
Resource: http://www.broadinstitute.org/cmap/

Up-regulated or higher (100):
- ZNF276 (zinc finger protein 276)
- ALDH7A1 (aldehyde dehydrogenase 7 family member A1)
- CDC14B (cell division cycle 14B)
- RBM12B (RNA binding motif protein 12B)
- IFNA16 (interferon alpha 16)
- HNF4A (hepatocyte nuclear factor 4 alpha)
- MSR1 (macrophage scavenger receptor 1)
- SIPA1L1 (signal induced proliferation associated 1 like 1)
- TAOK2 (TAO kinase 2)
- EGOT (eosinophil granule ontogeny transcript)
- TMEM59L (transmembrane protein 59 like)
- MED25 (mediator complex subunit 25)
- QTMAN (queuosine-tRNA mannosyltransferase)
- GDPD2 (glycerophosphodiester phosphodiesterase domain containing 2)
- LOC441453
- LOC100128640
- CDON (cell adhesion associated, oncogene regulated)
- INHBA (inhibin subunit beta A)
- CAV1 (caveolin 1)
- LOC100288679
- ACO2 (aconitase 2)
- BAAT (bile acid-CoA:amino acid N-acyltransferase)
- SIRT4 (sirtuin 4)
- FARP2 (FERM, ARH/RhoGEF and pleckstrin domain protein 2)
- PCDHGB5 (protocadherin gamma subfamily B, 5)
- TPSG1 (tryptase gamma 1)
- TGFA (transforming growth factor alpha)
- TMCC2 (transmembrane and coiled-coil domain family 2)
- ATN1 (atrophin 1)
- BICD1 (BICD cargo adaptor 1)
- NDNF (neuron derived neurotrophic factor)
- CTDSPL (CTD small phosphatase like)
- WWOX (WW domain containing oxidoreductase)
- AOC3 (amine oxidase copper containing 3)
- NFASC (neurofascin)
- ITPK1 (inositol-tetrakisphosphate 1-kinase)
- DLG3 (discs large MAGUK scaffold protein 3)
- CAMK1D (calcium/calmodulin dependent protein kinase ID)
- DRD2 (dopamine receptor D2)
- COL6A1 (collagen type VI alpha 1 chain)
- WFDC2 (WAP four-disulfide core domain 2)
- H3C2 (H3 clustered histone 2)
- ICAM5 (intercellular adhesion molecule 5)
- CBLIF (cobalamin binding intrinsic factor)
- IRF4 (interferon regulatory factor 4)
- MBOAT2 (membrane bound glycerophospholipid O-acyltransferase 2)
- SOX2 (SRY-box transcription factor 2)
- KRT75 (keratin 75)
- CRHR2 (corticotropin releasing hormone receptor 2)
- LMTK2 (lemur tail kinase 2)
- GRAP (GRB2 related adaptor protein)
- HSD17B14 (hydroxysteroid 17-beta dehydrogenase 14)
- PPP2R5B (protein phosphatase 2 regulatory subunit B'beta)
- LMF1 (lipase maturation factor 1)
- MYF5 (myogenic factor 5)
- NPR3 (natriuretic peptide receptor 3)
- TBXA2R (thromboxane A2 receptor)
- NR0B1 (nuclear receptor subfamily 0 group B member 1)
- DAB2 (DAB adaptor protein 2)
- DCAF17 (DDB1 and CUL4 associated factor 17)
- VWF (von Willebrand factor)
- PTGDR2 (prostaglandin D2 receptor 2)
- ZC3H13 (zinc finger CCCH-type containing 13)
- PDCD6 (programmed cell death 6)
- NR1I2 (nuclear receptor subfamily 1 group I member 2)
- CNN1 (calponin 1)
- KCNAB1 (potassium voltage-gated channel subfamily A regulatory beta subunit 1)
- ALDOB (aldolase, fructose-bisphosphate B)
- F7 (coagulation factor VII)
- DBNDD1 (dysbindin domain containing 1)
- CNTNAP1 (contactin associated protein 1)
- SVEP1 (sushi, von Willebrand factor type A, EGF and pentraxin domain containing 1)
- ADRA1D (adrenoceptor alpha 1D)
- MUC3A (mucin 3A, cell surface associated)
- CCL27 (C-C motif chemokine ligand 27)
- GPR162 (G protein-coupled receptor 162)
- TRD (T cell receptor delta locus)
- PIN1P1 (peptidylprolyl cis/trans isomerase, NIMA-interacting 1 pseudogene 1)
- CEMP1 (cementum protein 1)
- BCL2L10 (BCL2 like 10)
- NIPAL2 (NIPA like domain containing 2)
- CEACAM5 (CEA cell adhesion molecule 5)
- SYNDIG1 (synapse differentiation inducing 1)
- KCNE1 (potassium voltage-gated channel subfamily E regulatory subunit 1)
- LRP1 (LDL receptor related protein 1)
- CSNK1G1 (casein kinase 1 gamma 1)
- MLANA (melan-A)
- GPR4 (G protein-coupled receptor 4)
- TNNT2 (troponin T2, cardiac type)
- KCNK12 (potassium two pore domain channel subfamily K member 12)
- APBB2 (amyloid beta precursor protein binding family B member 2)
- B9D1 (B9 domain containing 1)
- REC8 (REC8 meiotic cohesin complex component)
- MASP2 (MBL associated serine protease 2)
- FLOT1 (flotillin 1)
- DTX2 (deltex E3 ubiquitin ligase 2)
- KCNIP1 (potassium voltage-gated channel interacting protein 1)
- PRB1 (proline rich protein BstNI subfamily 1)
- PSD3 (pleckstrin and Sec7 domain containing 3)
- KAZALD1 (Kazal type serine peptidase inhibitor domain 1)

Down-regulated or lower (100):
- BAHD1 (bromo adjacent homology domain containing 1)
- LGR4 (leucine rich repeat containing G protein-coupled receptor 4)
- MINDY3 (MINDY lysine 48 deubiquitinase 3)
- C1orf159 (chromosome 1 open reading frame 159)
- NDUFAF7 (NADH:ubiquinone oxidoreductase complex assembly factor 7)
- CRY1 (cryptochrome circadian regulator 1)
- OTUD3 (OTU deubiquitinase 3)
- APPL1 (adaptor protein, phosphotyrosine interacting with PH domain and leucine zipper 1)
- ZNF215 (zinc finger protein 215)
- BMAL2 (basic helix-loop-helix ARNT like 2)
- CTSV (cathepsin V)
- STK25 (serine/threonine kinase 25)
- MXD3 (MAX dimerization protein 3)
- SLC20A2 (solute carrier family 20 member 2)
- TSPAN13 (tetraspanin 13)
- CCL4 (C-C motif chemokine ligand 4)
- TMEM156 (transmembrane protein 156)
- C2CD2 (C2 calcium dependent domain containing 2)
- TRAPPC14 (trafficking protein particle complex subunit 14)
- SLC15A3 (solute carrier family 15 member 3)
- OCEL1 (occludin/ELL domain containing 1)
- ZMAT5 (zinc finger matrin-type 5)
- GSTM3 (glutathione S-transferase mu 3)
- FIP1L1 (factor interacting with PAPOLA and CPSF1)
- HIRA (histone cell cycle regulator)
- MUL1 (mitochondrial E3 ubiquitin protein ligase 1)
- PPM1G (protein phosphatase, Mg2+/Mn2+ dependent 1G)
- ANKRD13C-DT (ANKRD13C divergent transcript)
- UNC119 (unc-119 lipid binding chaperone)
- FOXN2 (forkhead box N2)
- CDKN1A (cyclin dependent kinase inhibitor 1A)
- HPSE (heparanase)
- C5 (complement C5)
- RPAP1 (RNA polymerase II associated protein 1)
- DPY19L2P2 (DPY19L2 pseudogene 2)
- BATF (basic leucine zipper ATF-like transcription factor)
- ZSCAN31 (zinc finger and SCAN domain containing 31)
- PDGFD (platelet derived growth factor D)
- HOXA1 (homeobox A1)
- IL4R (interleukin 4 receptor)
- NLRX1 (NLR family member X1)
- FLNB (filamin B)
- ERN2 (endoplasmic reticulum to nucleus signaling 2)
- SPATS2 (spermatogenesis associated serine rich 2)
- GPR22 (G protein-coupled receptor 22)
- PLPPR3 (phospholipid phosphatase related 3)
- TRPV6 (transient receptor potential cation channel subfamily V member 6)
- KLK5 (kallikrein related peptidase 5)
- ANXA3 (annexin A3)
- MAP3K2 (mitogen-activated protein kinase kinase kinase 2)
- SLC4A2 (solute carrier family 4 member 2)
- GPALPP1 (GPALPP motifs containing 1)
- PPIP5K1 (diphosphoinositol pentakisphosphate kinase 1)
- ANKZF1 (ankyrin repeat and zinc finger peptidyl tRNA hydrolase 1)
- TYW2 (tRNA wybutosine-synthesizing protein 2)
- SNORA21 (small nucleolar RNA, H/ACA box 21)
- B4GALT2 (beta-1,4-galactosyltransferase 2)
- NR1D2 (nuclear receptor subfamily 1 group D member 2)
- MYO5C (myosin VC)
- ADTRP (androgen dependent TFPI regulating protein)
- SGMS1 (sphingomyelin synthase 1)
- EXD3 (exonuclease 3'-5' domain containing 3)
- RBBP5 (RB binding protein 5, histone lysine methyltransferase complex subunit)
- KIF18A (kinesin family member 18A)
- H1-4 (H1.4 linker histone, cluster member)
- KIAA0753 (KIAA0753)
- SIRT2 (sirtuin 2)
- QTRT1 (queuine tRNA-ribosyltransferase catalytic subunit 1)
- CIAO3 (cytosolic iron-sulfur assembly component 3)
- CLSPN (claspin)
- CD1C (CD1c molecule)
- ETAA1 (ETAA1 activator of ATR kinase)
- RIN1 (Ras and Rab interactor 1)
- VN1R1 (vomeronasal 1 receptor 1)
- H1-6 (H1.6 linker histone, cluster member)
- PWAR5 (Prader Willi/Angelman region RNA 5)
- ARID5A (AT-rich interaction domain 5A)
- ZNF322P1 (zinc finger protein 322 pseudogene 1)
- BAP1 (BRCA1 associated deubiquitinase 1)
- ERO1B (endoplasmic reticulum oxidoreductase 1 beta)
- MTNAP1 (mitochondrial nucleoid associated protein 1)
- ZNF212 (zinc finger protein 212)
- RTL10 (retrotransposon Gag like 10)
- SLC25A10 (solute carrier family 25 member 10)
- DBF4B (DBF4B-CDC7 kinase regulatory subunit)
- NHEJ1 (non-homologous end joining factor 1)
- TLR8 (toll like receptor 8)
- RNF25 (ring finger protein 25)
- ZW10 (zw10 kinetochore protein)
- H2BC4 (H2B clustered histone 4)
- IFT81 (intraflagellar transport 81)
- C1orf21 (chromosome 1 open reading frame 21)
- MVD (mevalonate diphosphate decarboxylase)
- COLQ (collagen like tail subunit of asymmetric acetylcholinesterase)
- RIN2 (Ras and Rab interactor 2)
- POLM (DNA polymerase mu)
- ZNF32 (zinc finger protein 32)
- BHLHE41 (basic helix-loop-helix family member e41)
- TIMM50 (translocase of inner mitochondrial membrane 50)
- DYNC2I1 (dynein 2 intermediate chain 1)

Gene list: LY-294002-6175
